Organism: Homo sapiens
Source: Harmonizome dataset NIBR DRUG-seq U2OS MoA Box Gene Expression Profiles
Set type: drug perturbation
Association: gene-drug perturbation associations by differential expression of gene following drug perturbation
Measurement: gene expression by RNA-seq

Increased expression (2):
- RPS16 (ribosomal protein S16)
- ZNF90 (zinc finger protein 90)

Gene set: AA-48-XT80_0.01uM
Dose=0.01uM, [3-Chloro-5-(1-propyl-1H-benzoimidazol-2-yl)-pyridin-2-yl]-(4-methoxy-phenyl)-amine (Novartis, 25099887)
Link: https://pubchem.ncbi.nlm.nih.gov/compound/25099887
